Sunitinib_SW 1271
Homo sapiens, Harmonizome dataset Tahoe Therapeutics Tahoe 100M Perturbation Atlas

Sunitinib perturbation in SW 1271 cell line (Tahoe Therapeutics)

Set type: drug perturbation
Association: gene-drug perturbation associations by differential expression of gene following drug perturbation
Measurement: gene expression by RNA-seq

Increased expression (100):
- TOP2A (DNA topoisomerase II alpha)
- DIAPH3 (diaphanous related formin 3)
- NUCKS1 (nuclear casein kinase and cyclin dependent kinase substrate 1)
- CKAP2 (cytoskeleton associated protein 2)
- SMC4 (structural maintenance of chromosomes 4)
- TBC1D5 (TBC1 domain family member 5)
- APOLD1 (apolipoprotein L domain containing 1)
- PDE4D (phosphodiesterase 4D)
- UBR4 (ubiquitin protein ligase E3 component n-recognin 4)
- NFE2L2 (NFE2 like bZIP transcription factor 2)
- KIAA1958 (KIAA1958)
- ANKRD28 (ankyrin repeat domain 28)
- CEP57 (centrosomal protein 57)
- TUBA1B (tubulin alpha 1b)
- GBE1 (1,4-alpha-glucan branching enzyme 1)
- SREK1 (splicing regulatory glutamic acid and lysine rich protein 1)
- SGO2 (shugoshin 2)
- ARL6IP1 (ARL6 interacting reticulophagy regulator 1)
- RICTOR (RPTOR independent companion of MTOR complex 2)
- TXNRD1 (thioredoxin reductase 1)
- CENPF (centromere protein F)
- EIF2S2 (eukaryotic translation initiation factor 2 subunit beta)
- WAC (WW domain containing adaptor with coiled-coil)
- CDYL (chromodomain Y like)
- RERE (arginine-glutamic acid dipeptide repeats)
- EEF2 (eukaryotic translation elongation factor 2)
- SETD5 (SET domain containing 5)
- BAZ2A (bromodomain adjacent to zinc finger domain 2A)
- FTH1 (ferritin heavy chain 1)
- RAD23B (RAD23 nucleotide excision repair protein B)
- MBNL2 (muscleblind like splicing regulator 2)
- GOLGA4 (golgin A4)
- RFC3 (replication factor C subunit 3)
- CCNB1 (cyclin B1)
- MKI67 (marker of proliferation Ki-67)
- ZBTB43 (zinc finger and BTB domain containing 43)
- ACTR2 (actin related protein 2)
- NUP58 (nucleoporin 58)
- CLTC (clathrin heavy chain)
- HP1BP3 (heterochromatin protein 1 binding protein 3)
- MIS18BP1 (MIS18 binding protein 1)
- UBAC2 (UBA domain containing 2)
- SLC19A1 (solute carrier family 19 member 1)
- TCERG1 (transcription elongation regulator 1)
- CLASP2 (cytoplasmic linker associated protein 2)
- PCNP (PEST proteolytic signal containing nuclear protein)
- NCOR1 (nuclear receptor corepressor 1)
- TTK (TTK protein kinase)
- HMGB2 (high mobility group box 2)
- NCAPD2 (non-SMC condensin I complex subunit D2)
- HNRNPH1 (heterogeneous nuclear ribonucleoprotein H1)
- LRCH3 (leucine rich repeats and calponin homology domain containing 3)
- CWF19L2 (CWF19 like cell cycle control factor 2)
- TUBB4B (tubulin beta 4B class IVb)
- CIRSR (corepressor of RBPJ and splicing regulator)
- TMEM245 (transmembrane protein 245)
- SMC5 (structural maintenance of chromosomes 5)
- SNX14 (sorting nexin 14)
- AK1 (adenylate kinase 1)
- ECT2 (epithelial cell transforming 2)
- ANLN (anillin, actin binding protein)
- HNRNPU (heterogeneous nuclear ribonucleoprotein U)
- IMMT (inner membrane mitochondrial protein)
- PRPF40A (pre-mRNA processing factor 40A)
- CASP4 (caspase 4)
- CAPN7 (calpain 7)
- SRSF11 (serine and arginine rich splicing factor 11)
- SYCP2 (synaptonemal complex protein 2)
- MTHFD2 (methylenetetrahydrofolate dehydrogenase (NADP+ dependent) 2, methenyltetrahydrofolate cyclohydrolase)
- DGKD (diacylglycerol kinase delta)
- PPIG (peptidylprolyl isomerase G)
- PRC1 (protein regulator of cytokinesis 1)
- HECTD4 (HECT domain E3 ubiquitin protein ligase 4)
- TPX2 (TPX2 microtubule nucleation factor)
- ERGIC3 (ERGIC and golgi 3)
- SRRM2 (serine/arginine repetitive matrix 2)
- DERA (deoxyribose-phosphate aldolase)
- ARPC2 (actin related protein 2/3 complex subunit 2)
- FXR1 (FMR1 autosomal homolog 1)
- NONO (non-POU domain containing octamer binding)
- ERRFI1 (ERBB receptor feedback inhibitor 1)
- LRRFIP1 (LRR binding FLII interacting protein 1)
- SPAG9 (sperm associated antigen 9)
- ACSS2 (acyl-CoA synthetase short chain family member 2)
- AHCTF1 (AT-hook containing transcription factor 1)
- ATAD2B (ATPase family AAA domain containing 2B)
- SCAMP2 (secretory carrier membrane protein 2)
- LDLR (low density lipoprotein receptor)
- ASPM (assembly factor for spindle microtubules)
- CCNB2 (cyclin B2)
- SYNE2 (spectrin repeat containing nuclear envelope protein 2)
- SMAD5 (SMAD family member 5)
- STRBP (spermatid perinuclear RNA binding protein)
- PLEKHA8 (pleckstrin homology domain containing A8)
- STAT1 (signal transducer and activator of transcription 1)
- SLC25A36 (solute carrier family 25 member 36)
- PSMF1 (proteasome inhibitor subunit 1)
- HELZ (helicase with zinc finger)
- TMEM263 (transmembrane protein 263)
- UBR5 (ubiquitin protein ligase E3 component n-recognin 5)

Decreased expression (100):
- TMSB10 (thymosin beta 10)
- PTMA (prothymosin alpha)
- EGR1 (early growth response 1)
- FNDC3B (fibronectin type III domain containing 3B)
- HMGA2 (high mobility group AT-hook 2)
- PTK2 (protein tyrosine kinase 2)
- PLOD2 (procollagen-lysine,2-oxoglutarate 5-dioxygenase 2)
- ZSWIM6 (zinc finger SWIM-type containing 6)
- FLNB (filamin B)
- IGFBP3 (insulin like growth factor binding protein 3)
- ERC2 (ELKS/RAB6-interacting/CAST family member 2)
- POTEF (POTE ankyrin domain family member F)
- FMNL2 (formin like 2)
- ANXA2 (annexin A2)
- INTS6 (integrator complex subunit 6)
- CD44 (CD44 molecule (IN blood group))
- IMMP2L (inner mitochondrial membrane peptidase subunit 2)
- AKAP13 (A-kinase anchoring protein 13)
- ANXA1 (annexin A1)
- KCNMA1 (potassium calcium-activated channel subfamily M alpha 1)
- SH3KBP1 (SH3 domain containing kinase binding protein 1)
- SOD2 (superoxide dismutase 2)
- EXT1 (exostosin glycosyltransferase 1)
- AKAP12 (A-kinase anchoring protein 12)
- PRKCA (protein kinase C alpha)
- DST (dystonin)
- SIPA1L3 (signal induced proliferation associated 1 like 3)
- SQSTM1 (sequestosome 1)
- APLP2 (amyloid beta precursor like protein 2)
- NDRG1 (N-myc downstream regulated 1)
- RPL37 (ribosomal protein L37)
- RAI14 (retinoic acid induced 14)
- HIVEP2 (HIVEP zinc finger 2)
- PKM (pyruvate kinase M1/2)
- MT2A (metallothionein 2A)
- GNAS (GNAS complex locus)
- RIGI (RNA sensor RIG-I)
- IER3 (immediate early response 3)
- HNRNPC (heterogeneous nuclear ribonucleoprotein C)
- SPOCK1 (SPARC (osteonectin), cwcv and kazal like domains proteoglycan 1)
- PMEPA1 (prostate transmembrane protein, androgen induced 1)
- VIM (vimentin)
- ABTB2 (ankyrin repeat and BTB domain containing 2)
- ANGPTL4 (angiopoietin like 4)
- TPT1 (tumor protein, translationally-controlled 1)
- ADM (adrenomedullin)
- OASL (2'-5'-oligoadenylate synthetase like)
- IFIT2 (interferon induced protein with tetratricopeptide repeats 2)
- PHLDB2 (pleckstrin homology like domain family B member 2)
- SLC25A37 (solute carrier family 25 member 37)
- MACF1 (microtubule actin crosslinking factor 1)
- SMURF2 (SMAD specific E3 ubiquitin protein ligase 2)
- MAP4K4 (mitogen-activated protein kinase kinase kinase kinase 4)
- UBE2E2 (ubiquitin conjugating enzyme E2 E2)
- PRSS23 (serine protease 23)
- SERPINE1 (serpin family E member 1)
- VCL (vinculin)
- PALM2AKAP2 (PALM2 and AKAP2 fusion)
- ZC3HAV1 (zinc finger CCCH-type containing, antiviral 1)
- TNRC6B (trinucleotide repeat containing adaptor 6B)
- FOXO3 (forkhead box O3)
- BRIP1 (BRCA1 interacting DNA helicase 1)
- TAS2R14 (taste 2 receptor member 14)
- HILPDA (hypoxia inducible lipid droplet associated)
- PBX3 (PBX homeobox 3)
- UACA (uveal autoantigen with coiled-coil domains and ankyrin repeats)
- LOC112694756 (uncharaterized LOC112694756)
- SAMD4A (sterile alpha motif domain containing 4A)
- LDHA (lactate dehydrogenase A)
- RPL31 (ribosomal protein L31)
- HSP90AB1 (heat shock protein 90 alpha family class B member 1)
- DTNA (dystrobrevin alpha)
- VMP1 (vacuole membrane protein 1)
- RPS16 (ribosomal protein S16)
- THSD4 (thrombospondin type 1 domain containing 4)
- DNER (delta/notch like EGF repeat containing)
- VEGFA (vascular endothelial growth factor A)
- EMP1 (epithelial membrane protein 1)
- BHLHE40 (basic helix-loop-helix family member e40)
- ARHGEF28 (Rho guanine nucleotide exchange factor 28)
- ATP2B1 (ATPase plasma membrane Ca2+ transporting 1)
- FOS (Fos proto-oncogene, AP-1 transcription factor subunit)
- TRIO (trio Rho guanine nucleotide exchange factor)
- MYO9B (myosin IXB)
- ERBIN (erbb2 interacting protein)
- SLC4A7 (solute carrier family 4 member 7)
- ITGA2 (integrin subunit alpha 2)
- WNK1 (WNK lysine deficient protein kinase 1)
- ISG15 (ISG15 ubiquitin like modifier)
- RPL23 (ribosomal protein L23)
- RUNX1 (RUNX family transcription factor 1)
- ENO2 (enolase 2)
- NAP1L1 (nucleosome assembly protein 1 like 1)
- WDR70 (WD repeat domain 70)
- AHNAK (AHNAK nucleoprotein)
- SLC38A2 (solute carrier family 38 member 2)
- MTHFD1L (methylenetetrahydrofolate dehydrogenase (NADP+ dependent) 1 like)
- UBE2E1 (ubiquitin conjugating enzyme E2 E1)
- AKT3 (AKT serine/threonine kinase 3)
- TANC2 (tetratricopeptide repeat, ankyrin repeat and coiled-coil containing 2)
